NCOA3 KD MOUSE GSE50017 CREEDSID GENE 1712 DOWN
Mus musculus (genes given as human orthologs), ChEA3 benchmark signatures

Content: genes that go down after a single transcription factor is knocked out, knocked down or overexpressed (GEO study)

Genes (259):
AARD, ABCA1, ABCG5, ABHD1, ABTB3, ACAD11, ACCSL, ACTN3, ADAMTS14, ADAP1, ADCY1, ADGRB1, ADGRE5, ADGRG6, ADIPOQ, AJAP1, AK4, ANKRD45, AP3M1, APCDD1, AQP3, ARHGEF26, ARK2C, ATP11A, ATP1B2,
BBS1, BCAT1, BCL3, BICRAL, BMP4, BRCA2, CALCOCO2, CATIP, CATSPERZ, CAVIN4, CCDC171, CCDC3, CCND2, CD37, CDH12, CDYL2, CEACAM1, CENPM, CEP57L1, CGGBP1, CHRNA9, CLGN, CLOCK, CNPY1, COBL,
CORO2B, COX20, CPLANE2, CRTAC1, CRYGD, CYBB, CYP7B1, CYYR1, DCAF12L1, DDC, DDR2, DMGDH, DNAJC6, DPP4, DZIP3, EDIL3, EDN1, EMP1, EPHA4, ERAS, ERF, ESRRB, ETV4, EXOG, FAM81A,
FANCD2, FANCM, FGF17, FGF18, FZD5, GABBR1, GALNT14, GANC, GCA, GFOD1, GFPT2, GJB3, GJB4, GLI2, GLOD5, GNA14, GNAL, GNAT1, GOT1L1, GPR83, GSTA3, H1-0, H19, HAL, HAP1,
HCK, HES1, HHIP, HIPK4, HSPB8, IGSF21, IL5, ING1, INHBB, INPP5A, INSYN2B, ISLR2, ITGA9, ITGB7, JAM2, JPT1, KDELR3, KIT, KLF1, KLF12, KLF2, KLF4, KRTDAP, LIFR, LIX1,
LONRF1, LONRF2, LRFN3, LRRC2, LRRC34, LY75, MAP3K3, MARVELD1, MC5R, MCC, MED21, MEIS2, MEP1B, MFSD12, MGAT4A, MGAT4C, MICAL1, MIR20A, MIR380, MIR675, MMD, MOBP, MOK, MRAS, MSC,
MTCL3, MYL11, MYPN, NCAM1, NCOA3, NECAB1, NECAB2, NINL, NKAIN4, NMNAT2, NR0B1, NR5A2, NTN1, NUAK1, OAS2, PADI2, PARM1, PARVB, PAX8, PCSK1N, PCSK6, PGA5, PHF19, PITPNC1, PKNOX2,
PLA2G4E, PMP22, PORCN, PRDM14, PRKAR2A, PRKCH, PRMT8, PRSS41, PSTPIP2, PTCH2, PTPRZ1, RAB6B, RAC3, RAD9B, RFNG, RFX4, RIBC1, RIC8B, RNF39, ROBO4, RSPH4A, RXRA, SAA4, SAMD5, SAMD9L,
SAT2, SCGB3A1, SCMH1, SEMA5B, SEPTIN1, SESN1, SFRP1, SGK2, SH3GL2, SHISA7, SIK1, SLC15A1, SLC25A20, SLC27A5, SLC47A1, SLC52A3, SLC6A1, SLC7A8, SLC9B2, SMAD6, SMYD1, SNAI3, SPATA22, SPATS1, SPRY4,
ST8SIA1, ST8SIA6, STMN3, SUSD2, SYCE1, SYNC, SYNDIG1, TAMALIN, TBX3, TCL1A, TENM4, TET2, TGFB2, TGFBI, TLE5, TMEFF1, TMEM106A, TMEM64, TMOD4, TNFSF13, TRMT61B, TRPS1, TSHR, TTLL6, TUBB3,
UBXN11, ULK1, VEGFA, VEGFC, VSTM2A, WSB2, ZC3H12A, ZC3HAV1, ZEB1
